# CRCGN014_HEPG2_3H:E02

Organism: Homo sapiens
Source: Harmonizome dataset Carcinogenome Chemical Perturbation Carcinogenicity Signatures
Set type: small molecule perturbation
Association: gene-small molecule perturbation associations by differential expression of gene following small molecule perturbation
Measurement: gene expression by L1000 assay

methapyrilene 20.82 um perturbation at 3 h in HEPG2 (Carcinogenome)

Increased expression (35):
- CXCL2 (C-X-C motif chemokine ligand 2)
- TIAM1 (TIAM Rac1 associated GEF 1)
- ANO1 (anoctamin 1)
- ABCC5 (ATP binding cassette subfamily C member 5)
- INPP4B (inositol polyphosphate-4-phosphatase type II B)
- LCN2 (lipocalin 2)
- ST3GAL5 (ST3 beta-galactoside alpha-2,3-sialyltransferase 5)
- P4HTM (prolyl 4-hydroxylase, transmembrane)
- PEX11A (peroxisomal biogenesis factor 11 alpha)
- CSK (C-terminal Src kinase)
- GAA (alpha glucosidase)
- E2F2 (E2F transcription factor 2)
- MYLK (myosin light chain kinase)
- EPHB2 (EPH receptor B2)
- TXNL4B (thioredoxin like 4B)
- CARMIL1 (capping protein regulator and myosin 1 linker 1)
- ADGRE5 (adhesion G protein-coupled receptor E5)
- PPARG (peroxisome proliferator activated receptor gamma)
- EPHA3 (EPH receptor A3)
- TAC4 (tachykinin precursor 4)
- PLSCR1 (phospholipid scramblase 1)
- MAMLD1 (mastermind like domain containing 1)
- HERC6 (HECT and RLD domain containing E3 ubiquitin protein ligase family member 6)
- COPS7A (COP9 signalosome subunit 7A)
- DDX10 (DEAD-box helicase 10)
- SNAP25 (synaptosome associated protein 25)
- RYR3 (ryanodine receptor 3)
- CCNF (cyclin F)
- RRAGA (Ras related GTP binding A)
- SATB1 (SATB homeobox 1)
- TCN1 (transcobalamin 1)
- DCUN1D4 (defective in cullin neddylation 1 domain containing 4)
- GPATCH8 (G-patch domain containing 8)
- ERO1A (endoplasmic reticulum oxidoreductase 1 alpha)
- ANPEP (alanyl aminopeptidase, membrane)

Decreased expression (23):
- CASP7 (caspase 7)
- ST6GALNAC2 (ST6 N-acetylgalactosaminide alpha-2,6-sialyltransferase 2)
- DNAJA3 (DnaJ heat shock protein family (Hsp40) member A3)
- DNM1L (dynamin 1L)
- GRWD1 (glutamate rich WD repeat containing 1)
- AARS1 (alanyl-tRNA synthetase 1)
- TSPAN4 (tetraspanin 4)
- HERPUD1 (homocysteine inducible ER protein with ubiquitin like domain 1)
- MRPS16 (mitochondrial ribosomal protein S16)
- GNAS (GNAS complex locus)
- BPHL (biphenyl hydrolase like)
- NRIP1 (nuclear receptor interacting protein 1)
- TXNDC9 (thioredoxin domain containing 9)
- ZMIZ1 (zinc finger MIZ-type containing 1)
- TLR4 (toll like receptor 4)
- LDHD (lactate dehydrogenase D)
- TIPRL (TOR signaling pathway regulator)
- TGFB3 (transforming growth factor beta 3)
- SSTR3 (somatostatin receptor 3)
- PRELID3B (PRELI domain containing 3B)
- HNRNPC (heterogeneous nuclear ribonucleoprotein C)
- ARMC6 (armadillo repeat containing 6)
- HMGCS1 (3-hydroxy-3-methylglutaryl-CoA synthase 1)
